Gene set: CRCGN015_MCF10A.WT.HP_24H:F07
Species: Homo sapiens
Database: Harmonizome dataset Carcinogenome Chemical Perturbation Carcinogenicity Signatures
Description: hexachlorocyclopentadiene 101.47 um perturbation at 24 h in MCF10A.WT.HP (Carcinogenome)
Set type: small molecule perturbation
Association: gene-small molecule perturbation associations by differential expression of gene following small molecule perturbation
Measurement: gene expression by L1000 assay

Increased expression (17):
- MAPKAPK5 (MAPK activated protein kinase 5)
- E2F2 (E2F transcription factor 2)
- ZW10 (zw10 kinetochore protein)
- SNX11 (sorting nexin 11)
- ADRB2 (adrenoceptor beta 2)
- RFC5 (replication factor C subunit 5)
- SNCA (synuclein alpha)
- NT5M (5',3'-nucleotidase, mitochondrial)
- BARD1 (BRCA1 associated RING domain 1)
- COX6A1 (cytochrome c oxidase subunit 6A1)
- P4HTM (prolyl 4-hydroxylase, transmembrane)
- RPP38 (ribonuclease P/MRP subunit p38)
- ABL1 (ABL proto-oncogene 1, non-receptor tyrosine kinase)
- PPP1CC (protein phosphatase 1 catalytic subunit gamma)
- DENND2D (DENN domain containing 2D)
- EXOSC9 (exosome component 9)
- XPO4 (exportin 4)

Decreased expression (21):
- MRPS2 (mitochondrial ribosomal protein S2)
- GDF15 (growth differentiation factor 15)
- PCCB (propionyl-CoA carboxylase subunit beta)
- CDC25B (cell division cycle 25B)
- TIMP1 (TIMP metallopeptidase inhibitor 1)
- VDAC1 (voltage dependent anion channel 1)
- HTRA1 (HtrA serine peptidase 1)
- CDPF1 (cysteine rich DPF motif domain containing 1)
- FAIM (Fas apoptotic inhibitory molecule)
- PPP1R26 (protein phosphatase 1 regulatory subunit 26)
- COQ4 (coenzyme Q4)
- TSC1 (TSC complex subunit 1)
- MVP (major vault protein)
- MPC2 (mitochondrial pyruvate carrier 2)
- COPS7A (COP9 signalosome subunit 7A)
- CEMIP (cell migration inducing hyaluronidase 1)
- SGK1 (serum/glucocorticoid regulated kinase 1)
- CENPB (centromere protein B)
- THBS2 (thrombospondin 2)
- PAEP (progestagen associated endometrial protein)
- RIDA (reactive intermediate imine deaminase A)
